# TP53INP2

Organism: Homo sapiens
Source: Harmonizome dataset LINCS L1000 CMAP CRISPR Knockout Consensus Signatures
Set type: gene perturbation
Association: gene-gene associations by differential expression of gene A following perturbation of gene B
Measurement: gene expression by L1000 assay

tumor protein p53 inducible nuclear protein 2.  (NCBI Entrez Gene Database, 58476)

Increased expression (241):
LTF, BHLHE41, CSTA, ZNF589, TCN1, S100A9, HOPX, S100P, LIMCH1, AGR2, JCHAIN, TARP, LGR5, LYZ, S100A8, PDZK1IP1, S100A12, CASP10, MTUS1, IARS2, ANOS1, PCNA, MEF2C, SELL, NEDD9,
LCN2, ZMIZ1, ABCC1, CXCL12, NFATC3, TSPAN13, ABLIM1, CEACAM6, KRT7, ENC1, C1S, CYP1B1, IL2RG, SERPINE2, ADGRL2, MYBPC1, PLCB4, AMIGO2, NEBL, S100A7, PLBD1, GZMB, MMP9, AUTS2, AOPEP,
TNS3, AKR7A2, VCAM1, CCN2, PRF1, CDH3, KCNN4, SIK1, DOCK9, CMAHP, CTSE, CYP4B1, ALDH5A1, LOXL1, LTBP2, MYO5C, TLK2, MX1, GZMA, ID4, SOX9, ALCAM, SEMA3C, C1R, GLOD4,
GALNT12, CTSH, DCXR, HSPA1A, NLRP2, HPGD, ATP8A1, SLC4A4, ANXA3, TNNC1, ISLR, OLFM4, CEACAM5, AKR1B10, PBX3, IFI27, CRABP1, COL11A1, SLC12A2, PKIA, CXCL5, ATP9A, CSRP3, TRIB2, TACC1,
LMCD1, SERPINB4, BGN, MNAT1, SNX7, CSGALNACT1, DCN, SRSF5, NFAT5, IRS1, KIFAP3, EEF1A2, COL9A2, KLRB1, SPRY2, ANP32A, PBX1, FNDC3B, CLEC4A, KDM5D, MECOM, CYBB, SH3BP4, PAM, EFNB2,
MSLN, TADA2A, CDCA4, ALDH1A1, DAAM1, DPP8, NCOR1, MAGEA3, PRIM1, SAMD4A, RFTN1, CTNND1, DDX42, PHIP, IKBKE, COL6A2, KDM5A, PMEPA1, SFTPA2, LY6D, FXYD3, STAT1, STAT4, LAGE3, TNFAIP2,
DPYSL3, CALML5, PAPSS1, HEG1, PI3, FOSB, FCGBP, PCSK5, GNAS, CUL3, TSPAN8, GPR65, GALNT3, ITK, CDH11, PLS3, SERPINB9, RASSF2, MXRA7, MARCKSL1, GSTA4, CENPE, VWA8, OLFML2A, EIF5A,
LAMC2, ITSN2, CLEC7A, EFR3A, ROCK2, DDX3X, NUSAP1, TFRC, PLXND1, ALDH3A2, ARHGAP32, PRKACB, PPP3CA, RRAGD, KLF5, NRCAM, FCN1, CELSR1, FXR1, TP63, MNDA, NTRK2, CD247, WSB1, SLC1A1,
GAS1, CD40, XAF1, RNASE6, DYNLL1, SOBP, GNLY, CADM1, HSPA5, SPINT2, THBS2, TOR3A, ACP5, BCL11B, ALOX5AP, GREM1, FABP7, ZNF638, CAB39, NEAT1, NEK2, SERPINB3, NOTCH3, SRC, CHRM3,
HSPH1, HBB, CLIC5, TCIM, ZC3H11A, BTN3A2, CDC20, SMAD6, TM4SF1, SERPINB5, PUF60, SRSF1, ATP2A2, EGR3, CTSW, ADAT1

Decreased expression (221):
DEFB1, PLK1, NPY1R, TFPI2, CA2, PEG10, AZGP1, USP7, PRDX2, IL7R, SELENOP, TUBB2A, CASP1, SLC38A1, PDZK1, SERPINA3, SLC3A1, IFITM2, POLR2D, NPTX2, SST, ANPEP, CPA3, AGT, CPVL,
PPBP, IFITM3, HP, STK10, MT1E, STK17A, TMEM158, SERPINA1, ALDH8A1, SRPX, PLAAT4, CFB, AKR1C2, NNMT, SCGB2A1, MICB, CD9, SERPINA5, COL4A5, DNAJC12, GSTM3, CX3CR1, ALB, GPM6B, VCAN,
RGCC, RPA3, IFITM1, SLC37A4, ARHGAP29, FN1, FGG, CLU, PTGER3, ALDOB, PIEZO2, NAV2, SLC26A3, SFRP1, KANK1, STC1, ADD3, FST, ENPEP, HLA-DPA1, PSMB9, BEX1, PRKAR2B, MT1HL1, ARG1,
RTN1, IGFBP4, FCER1A, HAL, PBLD, SPON1, ERBB4, BIRC3, TIMM22, DCTN3, TMEM176B, ZBTB38, SCAND1, BLVRB, HOXC6, SLPI, NAMPT, SRGN, MBD1, UROD, DHRS2, EHHADH, ADAM10, KIF5B, RARRES2,
LSM5, CCR2, IL6ST, SYNE3, DAXX, KIF1A, NHS, EVI2A, GBA3, PPP1R1A, TSPAN12, GPC3, PDE2A, LST1, PNMA8A, APOA2, UGT2B28, RCAN1, PF4, PSME1, GPX3, RPS26, SWAP70, TBC1D8, BRD2,
GAL, CXADR, BHMT2, MEIS1, SNCA, LOX, RASGRP3, APOA1, NDN, IGFBP6, CARHSP1, CLTB, HIP1, GUK1, NELL2, WASF1, ZNF91, HIGD1A, NDUFB7, PQBP1, CREM, TMEM176A, PPIE, EMP3, CD59,
AOC1, GSTO1, PTPRG, SPON2, SPINK1, MSRB1, LGALS2, BTG1, RAI2, CLEC10A, BASP1, GPR137B, FABP4, HLA-DRA, TRAPPC2L, HSD11B2, CHKB, PRAME, DCTPP1, ECI2, AREG, PNN, CYBA, IGFBP2, AKR1C1,
PID1, ZDHHC4, IPO13, APOC3, MT1G, FBN2, SNX11, CDKN1A, TNNT1, SGCE, ARL3, AMBP, CASP4, LSM2, KRT14, FABP1, ASAP2, SNX10, MPC2, TXNDC9, ADH1B, FGB, TEX30, CXCL14, OSBPL8,
CBX6, MSMO1, MT1F, APOB, CD55, NAT1, TP53BP2, DACH1, CLEC2B, ABLIM3, BMP2, AHSG, DNAJC6, PCK1, TLR3, GNAL, MRPS16, ELOVL2, IFI16, HTATIP2, KRT10

Link: https://ncbi.nlm.nih.gov/gene/58476
